Gene set: RMC-6236_NCI-H661
Species: Homo sapiens
Database: Harmonizome dataset Tahoe Therapeutics Tahoe 100M Perturbation Atlas
Description: RMC-6236 perturbation in NCI-H661 cell line (Tahoe Therapeutics)
Set type: drug perturbation
Association: gene-drug perturbation associations by differential expression of gene following drug perturbation
Measurement: gene expression by RNA-seq

Increased expression (100):
- COL11A1 (collagen type XI alpha 1 chain)
- PCLO (piccolo presynaptic cytomatrix protein)
- HDAC9 (histone deacetylase 9)
- PARD3B (par-3 family cell polarity regulator beta)
- COL5A2 (collagen type V alpha 2 chain)
- ZEB2 (zinc finger E-box binding homeobox 2)
- CADM2 (cell adhesion molecule 2)
- EEF2 (eukaryotic translation elongation factor 2)
- PHF3 (PHD finger protein 3)
- KDM3A (lysine demethylase 3A)
- HNRNPA1 (heterogeneous nuclear ribonucleoprotein A1)
- EEF1A1 (eukaryotic translation elongation factor 1 alpha 1)
- HSP90AB1 (heat shock protein 90 alpha family class B member 1)
- FOXP2 (forkhead box P2)
- SAMD4A (sterile alpha motif domain containing 4A)
- PUM1 (pumilio RNA binding family member 1)
- UACA (uveal autoantigen with coiled-coil domains and ankyrin repeats)
- MEIS2 (Meis homeobox 2)
- CDH6 (cadherin 6)
- RB1CC1 (RB1 inducible coiled-coil 1)
- RBM39 (RNA binding motif protein 39)
- MYH9 (myosin heavy chain 9)
- MED13L (mediator complex subunit 13L)
- BRD2 (bromodomain containing 2)
- NPM1 (nucleophosmin 1)
- PCBP2 (poly(rC) binding protein 2)
- OGA (O-GlcNAcase)
- FTH1 (ferritin heavy chain 1)
- RAPGEF2 (Rap guanine nucleotide exchange factor 2)
- NR1D2 (nuclear receptor subfamily 1 group D member 2)
- HNRNPC (heterogeneous nuclear ribonucleoprotein C)
- UBR4 (ubiquitin protein ligase E3 component n-recognin 4)
- TRA2A (transformer 2 alpha homolog)
- MEF2A (myocyte enhancer factor 2A)
- JMJD1C (jumonji domain containing 1C)
- TSC22D2 (TSC22 domain family member 2)
- ANKRD33B (ankyrin repeat domain 33B)
- BHLHE40 (basic helix-loop-helix family member e40)
- APP (amyloid beta precursor protein)
- AKAP12 (A-kinase anchoring protein 12)
- CSRNP3 (cysteine and serine rich nuclear protein 3)
- DYNC1H1 (dynein cytoplasmic 1 heavy chain 1)
- SPTAN1 (spectrin alpha, non-erythrocytic 1)
- RPS2 (ribosomal protein S2)
- SSR1 (signal sequence receptor subunit 1)
- UGGT1 (UDP-glucose glycoprotein glucosyltransferase 1)
- EPRS1 (glutamyl-prolyl-tRNA synthetase 1)
- PPP1R15A (protein phosphatase 1 regulatory subunit 15A)
- ARRDC3 (arrestin domain containing 3)
- NIPA1 (NIPA magnesium transporter 1)
- ELF2 (E74 like ETS transcription factor 2)
- ITSN2 (intersectin 2)
- KIF5B (kinesin family member 5B)
- HIVEP2 (HIVEP zinc finger 2)
- DNAJC5 (DnaJ heat shock protein family (Hsp40) member C5)
- MEMO1 (mediator of cell motility 1)
- PPP4R1 (protein phosphatase 4 regulatory subunit 1)
- FMNL2 (formin like 2)
- GLS2 (glutaminase 2)
- CYP51A1 (cytochrome P450 family 51 subfamily A member 1)
- UTRN (utrophin)
- SON (SON DNA and RNA binding protein)
- MYO6 (myosin VI)
- FLNA (filamin A)
- SF3B1 (splicing factor 3b subunit 1)
- PROS1 (protein S)
- STAT3 (signal transducer and activator of transcription 3)
- MNAT1 (MNAT1 component of CDK activating kinase)
- SNRNP200 (small nuclear ribonucleoprotein U5 subunit 200)
- CDC73 (cell division cycle 73)
- ZNF608 (zinc finger protein 608)
- RALGAPA1 (Ral GTPase activating protein catalytic subunit alpha 1)
- OS9 (OS9 endoplasmic reticulum lectin)
- SFTPA2 (surfactant protein A2)
- CTSB (cathepsin B)
- ERRFI1 (ERBB receptor feedback inhibitor 1)
- KMT2E (lysine methyltransferase 2E (inactive))
- IGF2BP2 (insulin like growth factor 2 mRNA binding protein 2)
- PICALM (phosphatidylinositol binding clathrin assembly protein)
- CRIM1 (cysteine rich transmembrane BMP regulator 1)
- HADHA (hydroxyacyl-CoA dehydrogenase trifunctional multienzyme complex subunit alpha)
- ICE1 (interactor of little elongation complex ELL subunit 1)
- NCKAP1 (NCK associated protein 1)
- ACSL3 (acyl-CoA synthetase long chain family member 3)
- H1-4 (H1.4 linker histone, cluster member)
- ITGB1 (integrin subunit beta 1)
- CRY1 (cryptochrome circadian regulator 1)
- SDF4 (stromal cell derived factor 4)
- RASAL2 (RAS protein activator like 2)
- BTBD9 (BTB domain containing 9)
- VWA8 (von Willebrand factor A domain containing 8)
- STK38 (serine/threonine kinase 38)
- GNAQ (G protein subunit alpha q)
- YBX1 (Y-box binding protein 1)
- YWHAE (tyrosine 3-monooxygenase/tryptophan 5-monooxygenase activation protein epsilon)
- EPC2 (enhancer of polycomb 2)
- CSDE1 (cold shock domain containing E1)
- MYO10 (myosin X)
- CLIC4 (CLIC family member 4)
- FILIP1 (filamin A interacting protein 1)

Decreased expression (100):
IMMP2L VIM CTNNA2 ERBB4 ADGRL2 TMSB10 GAPDH PGAP1 NRG1 ACTG1 ITGAV CTNNA3 CDH10 RPS6 GNAS ROBO1 PTMA COL1A2 TOP2A MDK PABPC1 RBMS3 PFN1 ZFPM2 PGK1
TRIO MARCKS TENM2 SLC5A3 PHIP FNDC3B BMPR2 SYT1 NUCKS1 SIPA1L3 CSMD3 BACH2 YES1 PDE4D LHFPL6 CCN2 TENM3 TPT1 SLC38A2 RPS16 BMPR1A RPL35A CDH4 VMP1 BIRC6
SHROOM3 TUBA1B SEMA3A ARHGAP15 CENPF IGF2BP3 HCN1 LOC112694756 EMP1 TRERF1 MRPS30 HMGB1 NFKBIA ARL6IP1 ADGRL3 EIF4G3 LRRC4C PLEKHA5 KPNB1 ANKRD12 RPL19 RPL34 PCDH9 DMD RAI1
KHDRBS1 S100A9 ZFAND3 POTEF ATRX MRPS6 RTN4 RPS24 ITSN1 HSPD1 PRELID2 GULP1 WASF2 RBM20 RPS19 BPTF BNIP3 RPLP0 PRAG1 FBXO11 HMGA1 PPDPF ZMYND8 GLI3 RPS21
